# Prominin-1-Expressing Induce Fibrogenesis Cholestatic GSE144726 1

Organism: Mus musculus
Source: Enrichr library RNAseq Automatic GEO Signatures Mouse
Set type: genes differentially expressed between conditions of a GEO RNA-seq study

Up-regulated or higher (250):
Ubxn6, Uap1l1, RP23-145I16.3, Arf2, Eif6, Surf4, Ccdc32, Mpdu1, Tpd52, Lmo4, Commd7, Tmem192, Abca1, Smim7, Rtca, Brms1, Atp1b3, Pla2g7, Rbm3, Mrps23, Hsd17b11, Tkt, Gpnmb, Atp6ap2, Ryr1,
Gm2a, Tmem43, Tmed3, Clic1, Vat1, Eif3i, Prmt1, Pf4, Gusb, Lrrc59, Fam89b, Pitpna, Tmed2, Brox, Eif4h, Ddrgk1, Rab31, Rxylt1, Tmbim1, Lipa, Lyz2, Mospd2, Tspan4, Sqstm1, Rab5if,
Slc35b1, Rpl10a-ps1, Fus, Wdr45b, Rsrc1, Atf6, Emc3, Prkag1, Srpra, Dtnbp1, Xpnpep1, Apmap, Cd36, Abhd12, Chmp6, Hbp1, Sin3b, Pole3, Zfand2a, Rnf130, Usp14, Ssr3, Stx7, Psma6, Tbc1d22a,
Med22, Snx4, Dusp3, Ipo5, Apoe, Htatip2, Clcc1, Atp5f1a, Smim20, Gm5641, Vdac2, Arih2, Gla, Pkm, Clptm1l, Rwdd1, Cd63, Parl, Hexb, Mpzl3, Lamtor1, Echs1, Spg21, Uqcrc1, Asah1,
Lgals3, Rnf115, Pes1, Card19, Itm2c, Bri3, Slc25a24, Rnaseh2b, Tomm20, Selenof, Vta1, Gpr137b, Psap, Pno1, Lamp2, Nsf, Tatdn2, Cerk, Pnkp, Bzw1, Trmt6, Cryl1, Eepd1, Naglu, Mcrip1, Lamp1,
Gosr2, Tlr13, Nsun2, Tubb5, Atraid, Akr1a1, Npc2, Anxa4, Etf1, Taf1d, Chmp3, Ubl3, Reep5, Arpc2, Capg, Qki, Lgmn, Tmem234, Renbp, Psmd13, Ctsd, Ddx18, Arl8b, Arf1, Pon2,
Emc7, Lamtor3, Rab7, Nras, Rragc, Stam2, Xtbd1, Ufm1, Dennd10, Trem2, Sdf4, Tmem248, Sptlc1, Psmd8, Psmc1, Cct5, Cirbp, Sumf1, Tmem120a, Sdcbp, Qars1, Gsto1, Cdc42se2, Maf1, Ldha,
Wdr5, Capza2, Rps2, Slc35f6, Mfsd1, Abcf2, Pgk1, Coro1c, Ctbs, Arrdc4, Clec7a, Hsd17b12, Vamp3, Galk1, Alg5, Psmd3, Wdr91, Tgfbi, Atp6v1a, Por, Chil3, Fxyd5, Slc30a7, Cox4i1, Eif2b2,
Ppp1ca, Klc4, Tmem9b, Psma2, Ube2e1, Mydgf, Eif3l, Pdap1, Scd2, Rpl10, Psmd9, Rnh1, CAAA01147332.1, Il4ra, Cd84, Ergic3, Fabp5, Akt1, Sgpl1, Gna13, Gm10163, Tuba1b, Pa2g4, Ankrd39, Gtf2b,
Ccl6, Nceh1, Peds1, P4hb, Clint1, Alox5ap, Lilrb4b, Timm17a, Nus1, Reep3, Gnb1, Smpdl3a, Necap2, Vps35, Plaur, Fuca1, Ccl9, Clns1a, Usp3, Serinc1, Ybx1, Imp4, Rnf7, Trim16

Down-regulated or lower (250):
2610528J11Rik, Aadac, Abca8a, Abi3bp, Ablim1, Acsm3, Adam33, Adamtsl2, Adh1, Afap1l2, Afm, Agxt, Akr1c6, Aldh1a1, Aldob, Amdhd1, Apoa2, Apol7c, Aqp9, Art2b, Asgr1, AW011738, Azgp1, Bdh1, Bhmt2,
C1s1, C2cd3, C7, C8g, Ca3, Cadm3, Cavin1, Cavin3, Cbs, Ccdc3, Ccl19, Ccl19-ps4, Cd19, Cd79a, Cdhr5, Ces1f, Ces3a, Chchd10, Clec3b, Cmah, Cnn1, Col6a2, Col6a3, Col6a5, Col8a2,
Colec10, Colec11, Coxfa4l2, Cspg4, Cttnbp2, Cxcl12, Cxcl2, Cyp17a1, Cyp2b9, Cyp2d40, Cyp2j5, Cyp4a10, Dach1, Ddr2, Cr2, Des, Crp, Dpt, Dpys, Dtx1, Egfr, Ehd2, Ehhadh, Eln, Epdr1,
Ephx2, Errfi1, Etnk2, Fabp1, Fah, Fam220a, Fbln1, Fbln5, Fbln7, Fbp1, Fcer2a, Fcmr, Fhl1, Fmod, Fosb, Fxyd1, Gbp2b, Gbp6, Gbp8, Gcdh, Gfm2, Gimap7, Gjb1, Gls2, Gm8893,
Grem1, Grem2, Gstt1, Gstz1, Gys2, Gzma, H2-Ob, Haao, Habp2, Hao1, Hdac11, Herc6, Hgd, Hmgcs2, Hnf4a, Hsd3b3, Htra1, Ido2, Ifi208, Ifi213, Ifi44, Ighd, Ighm, Igkv19-93, Igkv3-5,
Iglv1, Iglv2, Il10, Il34, Inmt, Irag1, Isg15, Itga7, Itih1, Itih2, Itih5, Kcnh2, Klkb1, Klrc1, Kmo, Lama2, Lamc3, Lect2, Lmod1, Lrat, Ltbp1, Ly6d, Mamdc2, Maob, Mbl2,
Mfap4, Mib2, Mllt3, Mmd2, Mmp23, Mov10, Ms4a1, Mthfr, Muc6, Mup10, Mup14, Mup16, Mup18, Mup19, Mup3, Mustn1, Myh11, Myl9, Mylk, Ndrg2, Nfkbiz, Nipsnap1, Nkg7, Nlrc5, Nnmt,
Nod1, Npnt, Nr1i2, Ntrk2, Oas2, Olfml1, Osr1, Pank1, Parp14, Pck1, Pcp4l1, Pcsk6, Pdgfra, Pdlim3, Pkhd1, Plac9, Pln, Podn, Pon1, Pou2af1, Ppp1r1b, Ppp1r3c, Ppp2r2b, Prelp, Proc,
Rarres2, Rbms3, Rcn3, Rgn, Rida, Ripor2, Rsad2, Sdr9c7, Sec14l2, Septin1, Serpina11, Serpina1b, Serpina1c, Serpina1d, Serpina1e, Serpina6, Serpinf1, Serping1, Slc17a2, Slc22a1, Slc25a47, Smim5, Sod3, Sorbs2, Spib,
Spta1, Stat2, Stc2, Steap4, Sult2a8, Synpo2, Tagln, Tcap, Tcf21, Tent5c, Thrsp, Tkfc, Tmem178, Tnnt2, Tpm2, Trabd2b, Trac, Ttr, Ube2c, Ube2l6, Uox, Upp2, Uroc1, Vipr1, Wwc1

Study: GSE144726
